# CPC008 HEPG2 6H-ncgc00182371-01-10.0

Organism: Homo sapiens
Source: Enrichr library LINCS L1000 Chem Pert
Set type: genes differentially expressed after treatment with a drug or compound
Resource: https://clue.io/

Up-regulated or higher (95):
- AASS (aminoadipate-semialdehyde synthase)
- ADH5 (alcohol dehydrogenase 5 (class III), chi polypeptide)
- AKAP8L (A-kinase anchoring protein 8 like)
- ALDOB (aldolase, fructose-bisphosphate B)
- AMZ2 (archaelysin family metallopeptidase 2)
- AP1M2 (adaptor related protein complex 1 subunit mu 2)
- AQP1 (aquaporin 1 (Colton blood group))
- ARL4C (ARF like GTPase 4C)
- ARL6IP1 (ARL6 interacting reticulophagy regulator 1)
- ASB6 (ankyrin repeat and SOCS box containing 6)
- ASIC2 (acid sensing ion channel subunit 2)
- ASMTL (acetylserotonin O-methyltransferase like)
- ASRGL1 (asparaginase and isoaspartyl peptidase 1)
- ATP11A (ATPase phospholipid transporting 11A)
- AURKA (aurora kinase A)
- AVIL (advillin)
- BCLAF1 (BCL2 associated transcription factor 1)
- BNC2 (basonuclin zinc finger protein 2)
- BOP1 (BOP1 ribosomal biogenesis factor)
- BSPRY (B-box and SPRY domain containing)
- C11orf71 (chromosome 11 open reading frame 71)
- CACNG5 (calcium voltage-gated channel auxiliary subunit gamma 5)
- CALM1 (calmodulin 1)
- CAPZA2 (capping actin protein of muscle Z-line subunit alpha 2)
- CBX3 (chromobox 3)
- CCDC59 (coiled-coil domain containing 59)
- CCL25 (C-C motif chemokine ligand 25)
- CD84 (CD84 molecule)
- CDH3 (cadherin 3)
- CENPC (centromere protein C)
- CEP97 (centrosomal protein 97)
- CHD8 (chromodomain helicase DNA binding protein 8)
- CLN3 (CLN3 lysosomal/endosomal transmembrane protein, battenin)
- COL1A1 (collagen type I alpha 1 chain)
- COPZ2 (coat protein complex I subunit zeta 2)
- COQ8A (coenzyme Q8A)
- CRYGA (crystallin gamma A)
- CRYGB (crystallin gamma B)
- CRYGC (crystallin gamma C)
- DHRS9 (dehydrogenase/reductase 9)
- DICER1 (dicer 1, ribonuclease III)
- DNAI2 (dynein axonemal intermediate chain 2)
- DNASE1L1 (deoxyribonuclease 1 like 1)
- DPYSL3 (dihydropyrimidinase like 3)
- DPYSL4 (dihydropyrimidinase like 4)
- DUT (deoxyuridine triphosphatase)
- ENTPD6 (ectonucleoside triphosphate diphosphohydrolase 6)
- ESR1 (estrogen receptor 1)
- FBXL12 (F-box and leucine rich repeat protein 12)
- FGF5 (fibroblast growth factor 5)
- G6PC2 (glucose-6-phosphatase catalytic subunit 2)
- GAS2 (growth arrest specific 2)
- GNRHR (gonadotropin releasing hormone receptor)
- HADHA (hydroxyacyl-CoA dehydrogenase trifunctional multienzyme complex subunit alpha)
- HEBP1 (heme binding protein 1)
- HEMK1 (HemK methyltransferase 1, mitochondrial release factors N(5)-glutamine)
- HLF (HLF transcription factor, PAR bZIP family member)
- HLTF (helicase like transcription factor)
- HNF4A (hepatocyte nuclear factor 4 alpha)
- HNF4G (hepatocyte nuclear factor 4 gamma)
- HOMER2 (homer scaffold protein 2)
- HSP90B1 (heat shock protein 90 beta family member 1)
- HSPH1 (heat shock protein family H (Hsp110) member 1)
- IGHM (immunoglobulin heavy constant mu)
- ITGA4 (integrin subunit alpha 4)
- ITGB3 (integrin subunit beta 3)
- KIF5C (kinesin family member 5C)
- KIRREL1 (kirre like nephrin family adhesion molecule 1)
- KRT5 (keratin 5)
- LAP3 (leucine aminopeptidase 3)
- LDB3 (LIM domain binding 3)
- MELK (maternal embryonic leucine zipper kinase)
- NREP (neuronal regeneration related protein)
- NUDT7 (nudix hydrolase 7)
- PEA15 (proliferation and apoptosis adaptor protein 15)
- PHGDH (phosphoglycerate dehydrogenase)
- PLSCR4 (phospholipid scramblase 4)
- PMS2P5 (PMS1 homolog 2, mismatch repair system component pseudogene 5)
- PODNL1 (podocan like 1)
- POLG2 (DNA polymerase gamma 2, accessory subunit)
- PRCP (prolylcarboxypeptidase)
- PTK2B (protein tyrosine kinase 2 beta)
- PTMA (prothymosin alpha)
- RAB11FIP2 (RAB11 family interacting protein 2)
- RBFOX1 (RNA binding fox-1 homolog 1)
- REX1BD (required for excision 1-B domain containing)
- SH3BP5 (SH3 domain binding protein 5)
- SLC30A10 (solute carrier family 30 member 10)
- SLC5A6 (solute carrier family 5 member 6)
- STIMATE (STIM activating enhancer)
- TCERG1 (transcription elongation regulator 1)
- UBE3B (ubiquitin protein ligase E3B)
- UTP14A (UTP14A small subunit processome component)
- UTP25 (UTP25 small subunit processome component)
- ZNF586 (zinc finger protein 586)

Down-regulated or lower (50):
- AFF1 (ALF transcription elongation factor 1)
- AMD1 (adenosylmethionine decarboxylase 1)
- AP3S2 (adaptor related protein complex 3 subunit sigma 2)
- APOA1 (apolipoprotein A1)
- APRT (adenine phosphoribosyltransferase)
- ARHGAP19 (Rho GTPase activating protein 19)
- ARHGAP22 (Rho GTPase activating protein 22)
- ARHGEF18 (Rho/Rac guanine nucleotide exchange factor 18)
- ATP6V0E1 (ATPase H+ transporting V0 subunit e1)
- BABAM2 (BRISC and BRCA1 A complex member 2)
- BAD (BCL2 associated agonist of cell death)
- BCL6 (BCL6 transcription repressor)
- CACNA1I (calcium voltage-gated channel subunit alpha1 I)
- CEP164 (centrosomal protein 164)
- CES3 (carboxylesterase 3)
- CNIH1 (cornichon family member 1)
- COPS7B (COP9 signalosome subunit 7B)
- COPS8 (COP9 signalosome subunit 8)
- CTTN (cortactin)
- DCAF11 (DDB1 and CUL4 associated factor 11)
- DLEC1 (DLEC1 cilia and flagella associated protein)
- DUSP3 (dual specificity phosphatase 3)
- EPB41L1 (erythrocyte membrane protein band 4.1 like 1)
- FEZ2 (fasciculation and elongation protein zeta 2)
- GATA3 (GATA binding protein 3)
- GJD2 (gap junction protein delta 2)
- HTR3A (5-hydroxytryptamine receptor 3A)
- IARS2 (isoleucyl-tRNA synthetase 2, mitochondrial)
- ICAM3 (intercellular adhesion molecule 3)
- IFT74 (intraflagellar transport 74)
- IGFALS (insulin like growth factor binding protein acid labile subunit)
- IPO13 (importin 13)
- ITGA2B (integrin subunit alpha 2b)
- LSR (lipolysis stimulated lipoprotein receptor)
- MMP1 (matrix metallopeptidase 1)
- MTCL1 (microtubule crosslinking factor 1)
- MYL9 (myosin light chain 9)
- NRTN (neurturin)
- NUBP2 (NUBP iron-sulfur cluster assembly factor 2, cytosolic)
- PPP1R17 (protein phosphatase 1 regulatory subunit 17)
- PSME2 (proteasome activator subunit 2)
- RAI14 (retinoic acid induced 14)
- TALDO1 (transaldolase 1)
- TANC2 (tetratricopeptide repeat, ankyrin repeat and coiled-coil containing 2)
- WASF3 (WASP family member 3)
- ZNF3 (zinc finger protein 3)
- ZNF783 (zinc finger protein 783)
- ZNHIT2 (zinc finger HIT-type containing 2)
- ZSCAN12 (zinc finger and SCAN domain containing 12)
- ZYX (zyxin)
